# hymecromone-3045

Organism: Homo sapiens
Source: Harmonizome dataset CMAP Signatures of Differentially Expressed Genes for Small Molecules
Set type: small molecule perturbation
Association: gene-small molecule associations by differential expression of gene following small molecule perturbation
Measurement: gene expression by microarray

Increased expression (92):
LTBP3, ASAP3, LAMA4, EFR3B, MED25, PCDHB17P, GPR35, MAGEA1, GRIK5, ALDH4A1, NRG1, HLF, KIF1C, SPON1, CALD1, CEACAM21, SLCO1A2, EMP1, RECQL5, ZNF783, XIST, IL36RN, B3GALNT1, CD59, EPB41,
ARAP1, ZNF639, KCNJ15, MS4A5, LRP1, CYP26B1, EPHB2, PCDHGB6, SRPX2, NF1, PRR7, SCNN1A, PRKCA, TUBB7P, STEAP4, RPL10, SLC16A3, TMEM259, RNF39, USP2, PRR16, PPP1R2C, SLC66A1, ST3GAL2, TAP2,
DMWD, CYP2B7P, ATXN3L, ADAM5, ARHGAP35, MADCAM1, HTR3A, TNP2, SPTBN5, SMTN, CCDC85B, CRHR2, GVINP1, KIF25, SEC14L2, ST14, PKP3, PLA2G6, IL1R1, CPLANE1, MLF1, RAPGEF4, L3MBTL1, CAPN2, KRT19P2,
HLA-DOA, SPOCK3, PXDC1, PDE6H, TTLL7, GNRH2, AURKA, CRYBG2, TYMP, GAST, NYNRIN, AMACR, MAF, ZNF528, POU1F1, JAK3, PMEPA1

Decreased expression (97):
- EMILIN2 (elastin microfibril interfacer 2)
- LTBP2 (latent transforming growth factor beta binding protein 2)
- HOXD10 (homeobox D10)
- NCS1 (neuronal calcium sensor 1)
- GPC3 (glypican 3)
- GATA4 (GATA binding protein 4)
- ZNF821 (zinc finger protein 821)
- EEIG1 (estrogen-induced osteoclastogenesis regulator 1)
- CCDC198 (coiled-coil domain containing 198)
- HPCA (hippocalcin)
- TSPYL2 (TSPY like 2)
- FCER1A (Fc epsilon receptor Ia)
- C4BPA (complement component 4 binding protein alpha)
- CHPF (chondroitin polymerizing factor)
- CYP17A1 (cytochrome P450 family 17 subfamily A member 1)
- APOBEC2 (apolipoprotein B mRNA editing enzyme catalytic subunit 2)
- GPR3 (G protein-coupled receptor 3)
- BANK1 (B cell scaffold protein with ankyrin repeats 1)
- SPHK1 (sphingosine kinase 1)
- SLC5A2 (solute carrier family 5 member 2)
- CCDC186 (coiled-coil domain containing 186)
- ABL2 (ABL proto-oncogene 2, non-receptor tyrosine kinase)
- KPTN (kaptin, actin binding protein)
- H1-5 (H1.5 linker histone, cluster member)
- ERN2 (endoplasmic reticulum to nucleus signaling 2)
- ZNF197 (zinc finger protein 197)
- KCNMB3 (potassium calcium-activated channel subfamily M regulatory beta subunit 3)
- LY6G6C (lymphocyte antigen 6 family member G6C)
- KIF24 (kinesin family member 24)
- CCDC6 (coiled-coil domain containing 6)
- STAG3L4 (STAG3 cohesin complex component like 4 (pseudogene))
- PDGFRL (platelet derived growth factor receptor like)
- GRIP2 (glutamate receptor interacting protein 2)
- DPY19L1P1 (DPY19L1 pseudogene 1)
- LHFPL6 (LHFPL tetraspan subfamily member 6)
- USP53 (ubiquitin specific peptidase 53)
- NBR2 (neighbor of BRCA1 lncRNA 2)
- NOD1 (nucleotide binding oligomerization domain containing 1)
- NEK11 (NIMA related kinase 11)
- SMR3B (submaxillary gland androgen regulated protein 3B)
- SUV39H2 (SUV39H2 histone lysine methyltransferase)
- RARRES2 (retinoic acid receptor responder 2)
- MMRN2 (multimerin 2)
- CLGN (calmegin)
- KHDRBS3 (KH RNA binding domain containing, signal transduction associated 3)
- TNFRSF12A (TNF receptor superfamily member 12A)
- FGF6 (fibroblast growth factor 6)
- A1CF (APOBEC1 complementation factor)
- TEX15 (testis expressed 15, meiosis and synapsis associated)
- TFAP4 (transcription factor AP-4)
- FLT4 (fms related receptor tyrosine kinase 4)
- RAB17 (RAB17, member RAS oncogene family)
- AEN (apoptosis enhancing nuclease)
- SCG5 (secretogranin V)
- PROX1 (prospero homeobox 1)
- GABRA4 (gamma-aminobutyric acid type A receptor subunit alpha4)
- FOXO4 (forkhead box O4)
- ECI2 (enoyl-CoA delta isomerase 2)
- SLC17A2 (solute carrier family 17 member 2)
- SLAMF7 (SLAM family member 7)
- BTF3P12 (basic transcription factor 3 pseudogene 12)
- ZNF415 (zinc finger protein 415)
- PLA2G1B (phospholipase A2 group IB)
- C1orf159 (chromosome 1 open reading frame 159)
- GPR27 (G protein-coupled receptor 27)
- S100A12 (S100 calcium binding protein A12)
- CFAP69 (cilia and flagella associated protein 69)
- STAP1 (signal transducing adaptor family member 1)
- ZNHIT2 (zinc finger HIT-type containing 2)
- DHRS9 (dehydrogenase/reductase 9)
- BGLAP (bone gamma-carboxyglutamate protein)
- MUL1 (mitochondrial E3 ubiquitin protein ligase 1)
- PRB3 (proline rich protein BstNI subfamily 3)
- TTC23 (tetratricopeptide repeat domain 23)
- ADTRP (androgen dependent TFPI regulating protein)
- FURIN (furin, paired basic amino acid cleaving enzyme)
- SEMA3A (semaphorin 3A)
- SLC2A6 (solute carrier family 2 member 6)
- HOXB9 (homeobox B9)
- WDR62 (WD repeat domain 62)
- CYP2W1 (cytochrome P450 family 2 subfamily W member 1)
- H2AC14 (H2A clustered histone 14)
- NR3C2 (nuclear receptor subfamily 3 group C member 2)
- H2BC11 (H2B clustered histone 11)
- AMPH (amphiphysin)
- PCDHGA10 (protocadherin gamma subfamily A, 10)
- ATG10 (autophagy related 10)
- TBKBP1 (TBK1 binding protein 1)
- AMDHD2 (amidohydrolase domain containing 2)
- CNGB3 (cyclic nucleotide gated channel subunit beta 3)
- TNFRSF13B (TNF receptor superfamily member 13B)
- SLC22A1 (solute carrier family 22 member 1)
- AHDC1 (AT-hook DNA binding motif containing 1)
- PCK1 (phosphoenolpyruvate carboxykinase 1)
- IL3RA (interleukin 3 receptor subunit alpha)
- MRPL44 (mitochondrial ribosomal protein L44)
- PPP4R3B (protein phosphatase 4 regulatory subunit 3B)
